CPC012 ASC 24H-BRD-K04534322-10.0
Homo sapiens, Enrichr library LINCS L1000 Chem Pert

Set type: genes differentially expressed after treatment with a drug or compound
Resource: https://clue.io/

Up-regulated or higher (196):
B3GALT2, HERPUD1, AQP1, MBNL1, PAN2, HYOU1, NCOA3, AK2, BDH1, EIF3D, IGFBP1, ZNF274, PROS1, CREBBP, CDH4, RAB3GAP2, HAB1, SPAG4, CACNA1A, ETV5, ZNF443, ISL1, IFNA2, OSM, CLEC4A,
CLCNKB, CASP10, BCL2L1, DBH, BTN3A3, KCNF1, NPBWR2, YWHAE, IGF1R, ST6GAL1, RASGRF1, ATXN7L1, FAM184A, PPARD, CAPZA2, GAPDH, SYK, PSMA7, GDI2, KDM4B, FAM182B, AKAP8, CREBZF, GABRA6, RFXANK,
AP2S1, BAZ2A, NVL, ARL2BP, DCUN1D4, BLVRB, ANO10, CYP4A11, TMEM230, DZIP1, ZBTB35, ANXA2P2, GLO1, GUCY1B1, EXO5, CKLF, VAT1, NPC1, ACOX3, OTOF, EPM2AIP1, MTF2, RXYLT1, SLC66A2, PAIP1,
FPR3, KLHL22, CDC42BPA, HTR5A, EDN1, ANXA2P1, DCTD, CIB2, DAB1, PRDX3, GET3, WIPF2, CLN5, SLC17A7, DPM3, PIK3C3, PSIP1, ATF4, DHRS2, CTTN, ARID4B, WDR26, OTUB1, HSPA8, ATP6V1E1,
CAB39, ARFRP1, CD40, CALM1, ARID1A, CHD3, EPN1, COL4A4, GLUD2, MYDGF, CALU, ATG3, CYP2A7, AGK, REEP4, COPZ2, ARHGAP35, LSM14A, RENBP, H2AZ2, CCR3, PSMF1, ARHGAP6, FZD1, FAM234B,
WNT6, NUP188, ELOVL5, CNOT8, DCXR, SMAD3, DHRS12, CD44, ASMTL, CHRD, MRM1, BNC2, PCMT1, CBX1, ARPC4, BEND5, HYMAI, FAH, ASMT, DTNA, SPAG7, TSKU, WSB2, PPP2R5E, EVL,
KLHL23, DNAJA2, UBTD1, ADCY9, COPS8, HFE, PMP22, MSX1, NOX4, BAIAP2, COQ8A, CDC14B, MELK, PPAN, GABBR2, MTA2, PUM2, CASP6, AFM, EED, ELL, EPHA7, MARS1, CD47, DKK3,
BUB1, ERBIN, FFAR2, EPHA3, PKP1, RABIF, GUCY1B2, WNT7A, EPB41L1, EBP, RRP12, ENPP1, CEP135, ARHGAP11A, CHCHD7, CYP2R1, ATP2C1, ADAM10, CRB1, HDGFL3, C6orf62

Down-regulated or lower (102):
- ARID4B (AT-rich interaction domain 4B)
- CD84 (CD84 molecule)
- CRELD1 (CRELD disulfide isomerase 1)
- TM9SF1 (transmembrane 9 superfamily member 1)
- IGF2R (insulin like growth factor 2 receptor)
- APOC4 (apolipoprotein C4)
- JMJD7 (jumonji domain containing 7)
- CAPRIN1 (cell cycle associated protein 1)
- LRTM1 (leucine rich repeat transmembrane protein 1)
- AKAP6 (A-kinase anchoring protein 6)
- FAM50A (family with sequence similarity 50 member A)
- SLC19A4P (solute carrier family 19 member 4, pseudogene)
- CLU (clusterin)
- FABP6 (fatty acid binding protein 6)
- KIAA0894
- BCKDK (branched chain keto acid dehydrogenase kinase)
- NKAPD1 (NKAP domain containing 1)
- TARBP1 (tRNA guanosine 2 -O-methyltransferase TARBP1)
- GTF3C2 (general transcription factor IIIC subunit 2)
- CSTF1 (cleavage stimulation factor subunit 1)
- RECK (reversion inducing cysteine rich protein with kazal motifs)
- AGTR2 (angiotensin II receptor type 2)
- IGFALS (insulin like growth factor binding protein acid labile subunit)
- PLEKHH3 (pleckstrin homology, MyTH4 and FERM domain containing H3)
- RNF34 (ring finger protein 34)
- CADM3 (cell adhesion molecule 3)
- PTCD1 (pentatricopeptide repeat domain 1)
- SYNRG (synergin gamma)
- KIFC3 (kinesin family member C3)
- DBP (D-box binding PAR bZIP transcription factor)
- ADGRE5 (adhesion G protein-coupled receptor E5)
- POLB (DNA polymerase beta)
- RADX (RPA1 related single stranded DNA binding protein, X-linked)
- BCL10 (BCL10 immune signaling adaptor)
- C13ORF41
- APOD (apolipoprotein D)
- ASGR2 (asialoglycoprotein receptor 2)
- MVB12B (multivesicular body subunit 12B)
- WDR83OS (WD repeat domain 83 opposite strand)
- GABRA4 (gamma-aminobutyric acid type A receptor subunit alpha4)
- COL4A3 (collagen type IV alpha 3 chain)
- ALDH9A1 (aldehyde dehydrogenase 9 family member A1)
- DPT (dermatopontin)
- RASGRP2 (RAS guanyl releasing protein 2)
- ALDOA (aldolase, fructose-bisphosphate A)
- TALDO1 (transaldolase 1)
- EVA1B (eva-1 homolog B)
- ANKRA2 (ankyrin repeat family A member 2)
- AKAP9 (A-kinase anchoring protein 9)
- C1GALT1 (core 1 synthase, glycoprotein-N-acetylgalactosamine 3-beta-galactosyltransferase 1)
- ACTB (actin beta)
- DMD (dystrophin)
- VCL (vinculin)
- HCG4B (HLA complex group 4B)
- APOE (apolipoprotein E)
- PPWD1 (peptidylprolyl isomerase domain and WD repeat containing 1)
- CD55 (CD55 molecule (Cromer blood group))
- CDKN2D (cyclin dependent kinase inhibitor 2D)
- ZNF83 (zinc finger protein 83)
- FOXM1 (forkhead box M1)
- LINC00574 (long independently transcribed non-coding RNA 574)
- IDUA (alpha-L-iduronidase)
- NALF2 (NALCN channel auxiliary factor 2)
- GJD2 (gap junction protein delta 2)
- ZNF821 (zinc finger protein 821)
- CHD7 (chromodomain helicase DNA binding protein 7)
- COX5A (cytochrome c oxidase subunit 5A)
- CYLD (CYLD lysine 63 deubiquitinase)
- JPT2 (Jupiter microtubule associated homolog 2)
- KLF2 (KLF transcription factor 2)
- NTRK2 (neurotrophic receptor tyrosine kinase 2)
- KCND3 (potassium voltage-gated channel subfamily D member 3)
- TDRD3 (tudor domain containing 3)
- MTNAP1 (mitochondrial nucleoid associated protein 1)
- CLDN18 (claudin 18)
- C3 (complement C3)
- BRD4 (bromodomain containing 4)
- MATCAP2 (microtubule associated tyrosine carboxypeptidase 2)
- CBFA2T2 (CBFA2/RUNX1 partner transcriptional co-repressor 2)
- TANC2 (tetratricopeptide repeat, ankyrin repeat and coiled-coil containing 2)
- COL11A2 (collagen type XI alpha 2 chain)
- ANGEL2 (angel homolog 2)
- CLEC1B (C-type lectin domain family 1 member B)
- ACAA2 (acetyl-CoA acyltransferase 2)
- PPFIBP2 (PPFIB scaffold protein 2)
- ATP6V0A1 (ATPase H+ transporting V0 subunit a1)
- ERAL1 (Era like 12S mitochondrial rRNA chaperone 1)
- DLGAP4 (DLG associated protein 4)
- IFT81 (intraflagellar transport 81)
- DHX9 (DExH-box helicase 9)
- BRCA2 (BRCA2 DNA repair associated)
- TCAF1 (TRPM8 channel associated factor 1)
- ADRB3 (adrenoceptor beta 3)
- KLF3-AS1 (KLF3 antisense RNA 1)
- LAMB4 (laminin subunit beta 4)
- DNASE2 (deoxyribonuclease 2, lysosomal)
- BDH2 (3-hydroxybutyrate dehydrogenase 2)
- INVS (inversin)
- ZNF862 (zinc finger protein 862)
- EAF2 (ELL associated factor 2)
- CRIPT (CXXC repeat containing interactor of PDZ3 domain)
- MPZL1 (myelin protein zero like 1)
